Organism: Homo sapiens
Source: Enrichr library LINCS L1000 Chem Pert Consensus Sigs
Set type: genes differentially expressed after treatment with a drug or compound
Resource: https://maayanlab.cloud/sigcom-lincs/#/Download

Up-regulated or higher (246):
ABCB1, ABCB4, ACTB, ACTR10, ADA, ADPRM, AFF1, AKR1B10, AKT3, ALCAM, ALDH2, ALDH5A1, ALDH6A1, ANXA3, AOC1, AOX1, AP1S2, APEX1, APOA1, AREG, ARG2, ARMC1, ASCL1, ASNS, ATP2B4,
ATP5F1C, ATP6V1D, BCAP29, BCHE, BEX1, BEX3, BEX4, BTAF1, BTG3, C1QA, C2CD2, C7, CA2, CALR, CAPG, CAPN9, CAPRIN1, CAPRIN2, CASP2, CCNB1IP1, CD40, CD69, CD81, CDC42BPB, CDH2,
CEMIP, CEP55, CLIC3, CLNS1A, CNN3, CNOT8, COG5, COG7, COL18A1, COL6A2, COPB1, CORO1C, COX15, CRCT1, CRNN, CSE1L, CTSB, CYP3A5, DCBLD2, DCLRE1C, DDX50, DEK, DHRS2, DHTKD1, DIRAS3,
DLD, DLST, DNAJB9, DUSP1, DYNC1LI2, E2F2, EIF3M, EMX2, ENPEP, ERAP1, EREG, F3, FCER1A, FHL1, FLNA, FLRT3, FOSL2, FSTL1, G3BP1, GAB2, GABBR1, GATA6, GDI2, GLDC, GLO1,
GNAI1, GPR88, GPX1, GPX3, GREB1, GRIA2, HBD, HOXB7, HPGD, HSPA12A, HSPA8, ID1, IDH3A, IFI27, IGFBP4, IGFBP5, IL10RB, IL18, INPP5F, IPO7, JUNB, KRT13, KRT6A, LAMB1, LDHB,
LGALS3BP, LPXN, LSP1, LTB, LY6D, MACF1, MAMLD1, MAT2B, MCL1, ME1, ME2, MME, MMS19, MRPS16, MUC16, MYOF, NAP1L1, NAT9, NDN, NMU, NOC3L, NPR3, NR2F2, NUCKS1, NUP85,
OAT, OGA, P3H2, PAK1, PAPSS2, PARP2, PCOLCE2, PCSK1N, PDE8B, PDZD8, PEG10, PFKL, PGAM1, PHLDA1, PIP4K2A, PITX1, PLEK2, PLOD2, PMPCB, PNMA1, PODXL, PPID, PPM1A, PTEN, PTGER4,
PTPRG, PTPRN2, PTX3, PUF60, PVR, R3HDM2, RAB11FIP2, RAB6A, RBM34, RBP1, RBP4, RGS4, RHCG, ROR1, RPL10, RUBCNL, S100A6, SALL1, SCEL, SCFD1, SCG2, SCG5, SCN3A, SEC24C, SERPINB2,
SERPINB3, SERPINB4, SET, SFPQ, SGCE, SIRT3, SLC26A2, SMURF2, SNX3, SPAG16, SPINK5, SPON1, SPRR3, SS18, SSR1, STAM, STEAP1, STK17A, STXBP6, TACC1, TAX1BP3, TCEAL9, TCF21, TGFBR2, TM9SF3,
TMEM168, TMPRSS11E, TOX, TRDMT1, TRIM22, TRIP6, TRIT1, TTC3, TUBB2A, TYR, TYRP1, UBE2G2, VTI1B, WAC, WASHC4, WT1, XK, YME1L1, ZNF185, ZNF277, ZNF652

Down-regulated or lower (245):
CNN1, APOD, LPIN1, ZNF423, LAP3, POLR2I, LSM5, PROM1, JCHAIN, LTBP2, KAZN, SPTSSA, DPYSL2, SDC1, IRF6, KCNK1, OSBPL1A, GAS7, BMP2, THBS2, PCSK6, IKZF1, FST, XAF1, STK39,
PDLIM3, TMC5, AQP1, QPCT, COL14A1, FASTKD1, LAMB3, AGR2, GIMAP4, NFATC1, ZBED1, DEGS1, PTHLH, KLHL23, SLC39A8, TBC1D8, NUPR1, RPS4Y1, IGF2BP3, RAB40B, GALNT3, RUNX1, SYNM, ZCCHC2, SPAG5,
VPS37B, KLHL21, CTSK, CFH, ACTG2, SIK3, COL3A1, SLC20A1, MAFB, FAR2, SLC25A12, ELF5, BCAS2, ADO, LCN2, ADCY9, SRM, ANOS1, PACSIN2, TPD52, PLAAT4, PIK3IP1, PDGFRL, GALNT6, PCNA,
AMIGO2, TMT1A, VDAC1, OLA1, IL17RB, ZNF217, COX7A1, GIMAP6, NR3C1, ADGRE5, TUBA4A, CLU, ELK3, LIMS1, IFI30, SLC1A1, CXCL13, FRZB, GREM1, IL6R, MTUS1, NTRK2, DCLK1, MYLK, DYNC1I2,
LTF, CYB5R2, CCDC86, SAP30, COL10A1, TAGLN, MAP7, FKBP5, GUSB, BHLHE41, SCPEP1, MYO5C, FBXO11, ZNF586, INSIG2, PIP, CD93, TPM2, DNMT3A, DCN, ITGAV, SLAMF7, HOXC6, FNDC3B, SOX9,
SULT1A1, ACTC1, CCL21, KCNMB1, CAMTA1, SFRP4, TBC1D9, CXCL14, ITPRID2, SPP1, ITGA6, KIAA0930, PARVB, SORBS2, ACTA2, PLA2G7, ACVR1, G6PD, ERG, TMX4, UBE2E3, GPX2, HAT1, ELN, CASP10,
TNFRSF17, SLC31A2, PADI2, LAMA3, DLK1, CISH, OLFM4, FBLN2, KLHL24, MFHAS1, SH3BP4, MEF2C, CLC, IL1R1, KLF2, PRSS8, VTCN1, EFNA1, DLX2, TFCP2L1, SHC1, SFRP1, LY75, CCL19, ACKR3,
CAPN6, LAMB2, SCGB1D2, EFHD2, RBL2, MAB21L2, CAMKK2, KCNS3, SLCO3A1, CHI3L1, RABGAP1L, S100A9, YBX3, ST6GAL1, CHRNA1, PLBD1, DEPP1, CLEC11A, BMP6, SERPINI1, MMP7, CNOT4, CEBPB, NME1, STUB1,
DHRS9, ATP5ME, ASPN, TCIM, POU2AF1, SERPINA1, LIMCH1, KRT17, KRT23, HSPB8, MGP, IFITM1, TM4SF1, SOWAHC, KIAA0040, LDLRAD4, CIAO3, OBSL1, PMM2, HOPX, ISG15, BARD1, TOX3, S100A8, GLA,
ASS1, WWTR1, CANT1, ITGBL1, SCGB2A2, SIKE1, PLPP2, MYBPC1, HK2, LMO2, SDC2, GUCY1A1, MYH11, AKR7A2, KLF11, ATXN1, MREG, HOMER1, HS3ST2, NRN1

Set: Isovaleric-Acid
